isoflupredone-5545
Homo sapiens, Harmonizome dataset CMAP Signatures of Differentially Expressed Genes for Small Molecules

Set type: small molecule perturbation
Association: gene-small molecule associations by differential expression of gene following small molecule perturbation
Measurement: gene expression by microarray

Increased expression (99):
- ZNF318 (zinc finger protein 318)
- NUP214 (nucleoporin 214)
- STRN3 (striatin 3)
- ARAP1 (ArfGAP with RhoGAP domain, ankyrin repeat and PH domain 1)
- CCNP (cyclin P)
- CASP9 (caspase 9)
- SLC48A1 (solute carrier family 48 member 1)
- NTRK2 (neurotrophic receptor tyrosine kinase 2)
- SNX13 (sorting nexin 13)
- PMAIP1 (phorbol-12-myristate-13-acetate-induced protein 1)
- ZNF24 (zinc finger protein 24)
- RPS9 (ribosomal protein S9)
- TNRC6B (trinucleotide repeat containing adaptor 6B)
- HABP4 (hyaluronan binding protein 4)
- POFUT1 (protein O-fucosyltransferase 1)
- EPS8L1 (EPS8 signaling adaptor L1)
- TAAR5 (trace amine associated receptor 5)
- SPTLC2 (serine palmitoyltransferase long chain base subunit 2)
- PDK2 (pyruvate dehydrogenase kinase 2)
- FHIT (fragile histidine triad diadenosine triphosphatase)
- PTPRS (protein tyrosine phosphatase receptor type S)
- ELOVL2 (ELOVL fatty acid elongase 2)
- MACROH2A1 (macroH2A.1 histone)
- ZNF419 (zinc finger protein 419)
- JPT2 (Jupiter microtubule associated homolog 2)
- DNAI4 (dynein axonemal intermediate chain 4)
- PIK3IP1 (phosphoinositide-3-kinase interacting protein 1)
- SLC25A37 (solute carrier family 25 member 37)
- TBC1D22A (TBC1 domain family member 22A)
- GNE (glucosamine (UDP-N-acetyl)-2-epimerase/N-acetylmannosamine kinase)
- LUZP4 (leucine zipper protein 4)
- FHL1 (four and a half LIM domains 1)
- KIAA0232 (KIAA0232)
- ABCA1 (ATP binding cassette subfamily A member 1)
- SLC66A1 (solute carrier family 66 member 1)
- SYNDIG1 (synapse differentiation inducing 1)
- PURA (purine rich element binding protein A)
- ZNF250 (zinc finger protein 250)
- MDM4 (MDM4 regulator of p53)
- RAD51 (RAD51 recombinase)
- LIG4 (DNA ligase 4)
- ATAD5 (ATPase family AAA domain containing 5)
- MAPKAPK2 (MAPK activated protein kinase 2)
- SLC8B1 (solute carrier family 8 member B1)
- SLC26A2 (solute carrier family 26 member 2)
- MSN (moesin)
- H1-4 (H1.4 linker histone, cluster member)
- PPFIBP2 (PPFIB scaffold protein 2)
- CLIP2 (CAP-Gly domain containing linker protein 2)
- FAM149A (family with sequence similarity 149 member A)
- TRIM10 (tripartite motif containing 10)
- BMP8B (bone morphogenetic protein 8b)
- IL16 (interleukin 16)
- XRCC4 (X-ray repair cross complementing 4)
- DST (dystonin)
- TENT5C (terminal nucleotidyltransferase 5C)
- AKAP8L (A-kinase anchoring protein 8 like)
- CDC42BPA (CDC42 binding protein kinase alpha)
- ULBP1 (UL16 binding protein 1)
- PLA2G4C (phospholipase A2 group IVC)
- PCSK7 (proprotein convertase subtilisin/kexin type 7)
- STC1 (stanniocalcin 1)
- KCNJ5 (potassium inwardly rectifying channel subfamily J member 5)
- SLC7A8 (solute carrier family 7 member 8)
- ST6GALNAC4 (ST6 N-acetylgalactosaminide alpha-2,6-sialyltransferase 4)
- CBR3 (carbonyl reductase 3)
- DNAJC16 (DnaJ heat shock protein family (Hsp40) member C16)
- ALDH7A1 (aldehyde dehydrogenase 7 family member A1)
- STAG3L4 (STAG3 cohesin complex component like 4 (pseudogene))
- PCDHB3 (protocadherin beta 3)
- PLEKHO2 (pleckstrin homology domain containing O2)
- EBF2 (EBF transcription factor 2)
- CDK16 (cyclin dependent kinase 16)
- MTMR3 (myotubularin related protein 3)
- SLC35E2A (solute carrier family 35 member E2A (pseudogene))
- LY9 (lymphocyte antigen 9)
- TMEM53 (transmembrane protein 53)
- MTCL2 (microtubule crosslinking factor 2)
- DCAF11 (DDB1 and CUL4 associated factor 11)
- STX7 (syntaxin 7)
- PCOTH (prostate and testis expressed opposite C1QTNF9B and MIPEP)
- RAB6A (RAB6A, member RAS oncogene family)
- MYL6 (myosin light chain 6)
- GABRD (gamma-aminobutyric acid type A receptor subunit delta)
- GALT (galactose-1-phosphate uridylyltransferase)
- FAM30A (family with sequence similarity 30 member A)
- ESR1 (estrogen receptor 1)
- SLC43A3 (solute carrier family 43 member 3)
- SMTN (smoothelin)
- SOS2 (SOS Ras/Rho guanine nucleotide exchange factor 2)
- CNN3 (calponin 3)
- ZNF639 (zinc finger protein 639)
- CYLD (CYLD lysine 63 deubiquitinase)
- STAT6 (signal transducer and activator of transcription 6)
- FSD1 (fibronectin type III and SPRY domain containing 1)
- PHC1 (polyhomeotic homolog 1)
- SEMA4G (semaphorin 4G)
- HNMT (histamine N-methyltransferase)
- SIX1 (SIX homeobox 1)

Decreased expression (99):
CFHR4, GABPA, NPIPB15, RNF122, H2AC13, KREMEN2, IFNAR1, CCKBR, TRPV1, MAST3, APBB3, GSTCD, ZNF675, CCDC85C, KCNQ3, RCAN3, THBS3, TNS2, SPSB1, DYRK3, VAV1, PIK3R5, ZNF141, CAMTA1, SLC68A1,
ADAM15, GPX2, CPPED1, CHKB, PRELID3A, CENPO, XRCC2, NECAP2, CWF19L1, CPTP, DUSP9, MYO1F, TNFSF9, PRRG4, EXO5, VPS11, CRELD1, LRP2, GINS4, EMSY, TINF2, ADAM23, ZFHX2, LAMP3, LLPH,
LAX1, ANKRD40, ZNF652, CLEC4E, F2R, VPS39, VPS33A, IFT70A, ZNF282, GTF2A1, RUFY2, PLD2, CES3, MANBA, MICOS10P1, GEMIN8, SLC17A5, CYP20A1, VWA1, NIPAL2, CCP110, LMO2, PLAC1, CLEC16A, GIT2,
ENTREP1, SPACA9, RNF43, CD82, BBC3, NEK11, TAOK1, ERN1, KIF18A, LRFN3, WDR62, DOCK1, DCAF13, PLEKHM2, TCTN1, ONECUT2, HIRA, ZNF205, ATAD3A, PAFAH1B2, ARID3B, BHLHE41, RIMS1, JUNB
